Bimiralisib_A-172
Homo sapiens, Harmonizome dataset Tahoe Therapeutics Tahoe 100M Perturbation Atlas

Bimiralisib perturbation in A-172 cell line (Tahoe Therapeutics)

Set type: drug perturbation
Association: gene-drug perturbation associations by differential expression of gene following drug perturbation
Measurement: gene expression by RNA-seq

Increased expression (100):
- SEMA3C (semaphorin 3C)
- SQSTM1 (sequestosome 1)
- HDAC9 (histone deacetylase 9)
- RND3 (Rho family GTPase 3)
- SOD2 (superoxide dismutase 2)
- ARID5B (AT-rich interaction domain 5B)
- DST (dystonin)
- MBNL2 (muscleblind like splicing regulator 2)
- RHOBTB3 (Rho related BTB domain containing 3)
- TXNIP (thioredoxin interacting protein)
- PHLDB2 (pleckstrin homology like domain family B member 2)
- ANGPTL7 (angiopoietin like 7)
- AHNAK2 (AHNAK nucleoprotein 2)
- CSTB (cystatin B)
- AHNAK (AHNAK nucleoprotein)
- IMMP2L (inner mitochondrial membrane peptidase subunit 2)
- AUTS2 (activator of transcription and developmental regulator AUTS2)
- DSG2 (desmoglein 2)
- NFE2L1 (NFE2 like bZIP transcription factor 1)
- IGFN1 (immunoglobulin like and fibronectin type III domain containing 1)
- HSPB1 (heat shock protein family B (small) member 1)
- ANKRD30B (ankyrin repeat domain 30B)
- TNS3 (tensin 3)
- GSE1 (Gse1 coiled-coil protein)
- GBE1 (1,4-alpha-glucan branching enzyme 1)
- MDM2 (MDM2 proto-oncogene)
- ZBTB20 (zinc finger and BTB domain containing 20)
- OPTN (optineurin)
- STOM (stomatin)
- FBXL7 (F-box and leucine rich repeat protein 7)
- MECOM (MDS1 and EVI1 complex locus)
- HLA-E (major histocompatibility complex, class I, E)
- RAB31 (RAB31, member RAS oncogene family)
- TRABD2B (TraB domain containing 2B)
- PLXDC2 (plexin domain containing 2)
- FOXP1 (forkhead box P1)
- CUX1 (cut like homeobox 1)
- RHOA (ras homolog family member A)
- VMP1 (vacuole membrane protein 1)
- MPP7 (MAGUK p55 scaffold protein 7)
- IFI6 (interferon alpha inducible protein 6)
- IFI44L (interferon induced protein 44 like)
- NXPH2 (neurexophilin 2)
- ANKRD1 (ankyrin repeat domain 1)
- SERPINE2 (serpin family E member 2)
- SLFN5 (schlafen family member 5)
- SP100 (SP100 nuclear body protein)
- LMO7 (LIM domain 7)
- IFIT3 (interferon induced protein with tetratricopeptide repeats 3)
- CRYM (crystallin mu)
- NCOA7 (nuclear receptor coactivator 7)
- CCDC85A (coiled-coil domain containing 85A)
- GASK1B (golgi associated kinase 1B)
- LYST (lysosomal trafficking regulator)
- SYNE2 (spectrin repeat containing nuclear envelope protein 2)
- GBP2 (guanylate binding protein 2)
- IL32 (interleukin 32)
- CFB (complement factor B)
- PTPRB (protein tyrosine phosphatase receptor type B)
- SORBS2 (sorbin and SH3 domain containing 2)
- LHFPL2 (LHFPL tetraspan subfamily member 2)
- NUPR1 (nuclear protein 1, transcriptional regulator)
- TUFT1 (tuftelin 1)
- STXBP5 (syntaxin binding protein 5)
- ANK2 (ankyrin 2)
- RPS2 (ribosomal protein S2)
- DSPP (dentin sialophosphoprotein)
- ALCAM (activated leukocyte cell adhesion molecule)
- BBS9 (Bardet-Biedl syndrome 9)
- IFITM3 (interferon induced transmembrane protein 3)
- RABGAP1L (RAB GTPase activating protein 1 like)
- ANTXR1 (ANTXR cell adhesion molecule 1)
- TIMP3 (TIMP metallopeptidase inhibitor 3)
- JAK1 (Janus kinase 1)
- MEIS1 (Meis homeobox 1)
- ENAH (ENAH actin regulator)
- SLC39A14 (solute carrier family 39 member 14)
- IGF1R (insulin like growth factor 1 receptor)
- CLIP1 (CAP-Gly domain containing linker protein 1)
- TNFAIP2 (TNF alpha induced protein 2)
- EIF1 (eukaryotic translation initiation factor 1)
- GOPC (golgi associated PDZ and coiled-coil motif containing)
- OSBPL3 (oxysterol binding protein like 3)
- PTCHD4 (patched domain containing 4)
- CYLD (CYLD lysine 63 deubiquitinase)
- BABAM2 (BRISC and BRCA1 A complex member 2)
- DDX60L (DExD/H-box 60 like)
- RASAL2 (RAS protein activator like 2)
- PDLIM5 (PDZ and LIM domain 5)
- XKR6 (XK related 6)
- GNGT1 (G protein subunit gamma transducin 1)
- FILIP1L (filamin A interacting protein 1 like)
- RNF213 (ring finger protein 213)
- VAT1 (vesicle amine transport 1)
- BAZ2B (bromodomain adjacent to zinc finger domain 2B)
- PMP22 (peripheral myelin protein 22)
- ETS1 (ETS proto-oncogene 1, transcription factor)
- PHF3 (PHD finger protein 3)
- PSG4 (pregnancy specific beta-1-glycoprotein 4)
- EXOC4 (exocyst complex component 4)

Decreased expression (100):
DCBLD2, TMSB10, IGFBP3, SERPINE1, AKAP12, VIM, MT2A, LOX, ADAMTS6, DLG1, PLAT, NAV1, COL5A1, CDH13, PODXL, ABCA1, NDRG1, CD44, COL8A1, HSPA5, SPARC, KCNMA1, FLNB, LOXL2, ZC3HAV1,
HIVEP3, ERRFI1, STC1, CACNA2D3, MAP1B, SIPA1L3, MAP4K4, KCNQ5, TFPI, EFNA5, THBS2, GAPDH, PKM, SEMA5A, RTN4, PHLDA1, RUNX1, TEAD1, FN1, COL1A2, SEPTIN9, SLC39A11, TAGLN2, MT1X, PPFIBP1,
WWTR1, CCND1, ELL2, PSD3, ITGA2, PRSS23, PBX3, GLIS3, FNDC3B, MARCKS, ANXA2, SH3KBP1, ASPH, SLC5A3, RBM25, PTPN14, RPS6KA2, HNRNPA2B1, SP3, NUCKS1, FRMD4A, ZEB1, COL5A2, CALM1, LOC112694756,
SLC8A1, ITGB1, BACE2, LMNA, PLAUR, MRPS6, ITGA3, DOCK5, DPYSL2, NAV2, ABI3BP, GNAS, FBN1, PLOD2, NHS, DIRAS3, HS3ST3A1, CEP170, GARS1, MYO9B, ITGA5, ACTN4, OGA, PDE4D, ARL4C
